AA-97-XP63_10uM
Homo sapiens, Harmonizome dataset NIBR DRUG-seq U2OS MoA Box Gene Expression Profiles

Dose=10uM, Sertraline, 5-HT Reuptake Inhibitors targeting SLC6A3, SLC6A4 (Novartis, 68617)

Link: https://pubchem.ncbi.nlm.nih.gov/compound/68617
Set type: drug perturbation
Association: gene-drug perturbation associations by differential expression of gene following drug perturbation
Measurement: gene expression by RNA-seq

Increased expression (40):
- FDFT1 (farnesyl-diphosphate farnesyltransferase 1)
- DHCR7 (7-dehydrocholesterol reductase)
- SH3D19 (SH3 domain containing 19)
- SCD (stearoyl-CoA desaturase)
- FDPS (farnesyl diphosphate synthase)
- NNMT (nicotinamide N-methyltransferase)
- MVD (mevalonate diphosphate decarboxylase)
- NPC2 (NPC intracellular cholesterol transporter 2)
- ITM2C (integral membrane protein 2C)
- LMBR1 (limb development membrane protein 1)
- PMEPA1 (prostate transmembrane protein, androgen induced 1)
- TMEM97 (transmembrane protein 97)
- FADS2 (fatty acid desaturase 2)
- ALDOC (aldolase, fructose-bisphosphate C)
- ERG28 (ergosterol biosynthesis 28 homolog)
- QPRT (quinolinate phosphoribosyltransferase)
- SOAT2 (sterol O-acyltransferase 2)
- FASN (fatty acid synthase)
- SERF2 (small EDRK-rich factor 2)
- MSMO1 (methylsterol monooxygenase 1)
- PCYT2 (phosphate cytidylyltransferase 2, ethanolamine)
- RPL23 (ribosomal protein L23)
- ACSS2 (acyl-CoA synthetase short chain family member 2)
- SQSTM1 (sequestosome 1)
- EGFL7 (EGF like domain multiple 7)
- AP1M2 (adaptor related protein complex 1 subunit mu 2)
- S100A6 (S100 calcium binding protein A6)
- DBI (diazepam binding inhibitor, acyl-CoA binding protein)
- FTL (ferritin light chain)
- ECH1 (enoyl-CoA hydratase 1)
- DDIT4 (DNA damage inducible transcript 4)
- MAGED2 (MAGE family member D2)
- GPX4 (glutathione peroxidase 4)
- HMGCS1 (3-hydroxy-3-methylglutaryl-CoA synthase 1)
- HMOX1 (heme oxygenase 1)
- MUSK (muscle associated receptor tyrosine kinase)
- KIFC3 (kinesin family member C3)
- AKR1A1 (aldo-keto reductase family 1 member A1)
- GABARAP (GABA type A receptor-associated protein)
- TIMP1 (TIMP metallopeptidase inhibitor 1)

Decreased expression (5):
APOLD1, SLC25A21, SERBP1, ANXA1, RAN
